Set: LY-2334737
Species: Homo sapiens
Database: Enrichr library LINCS L1000 Chem Pert Consensus Sigs
Set type: genes differentially expressed after treatment with a drug or compound
Resource: https://maayanlab.cloud/sigcom-lincs/#/Download

Up-regulated or higher (247):
OAZ1, ATP6V1D, SSBP2, ELP5, SLIT2, SELE, EMX2, TMEM45A, MPZL2, SCGB2A1, RPS5, LY6D, KRT13, HLA-F, PPP1R3C, DSP, GNAS, IL1B, CCL5, GLTP, POLE, GSTA4, GOLGA8A, LMNB2, KRT14,
CRK, HLA-DQA1, CRABP2, CYCS, TFPI2, CFLAR, EIF4EBP1, PAPPA, PTGER4, RPL10, DHDDS, CALCA, CSTA, ZNF185, SNRPB, CTPS1, CHEK2, DHTKD1, SMC2, CNN1, OGN, ADGRA2, ASS1, MSMO1, CHST15,
S100A8, SRGN, DLD, CXCL12, HTR3A, FGFBP1, HPGD, SHB, SLPI, ANXA6, KRT6B, SPAG4, PKP2, TPI1, FBLN5, UQCRFS1, SPINK5, UBE2G2, RPS4Y1, PGAM1, MEF2C, ATP5F1B, CSRP2, EEF1D, STMN2,
TOP2A, NGFR, SFN, PXMP2, NRN1, L1CAM, PLEKHJ1, MPZ, PTGDS, KRT5, REEP1, LCN2, BPHL, PCP4, IGFBP6, VCAM1, NXN, ADRB2, TP63, ADI1, CFH, ARPC5L, CYC1, MCM10, ASNS,
WFDC2, PENK, CYP1B1, RHCG, SUV39H1, CXCL1, SRSF6, CALML3, CDC42, CX3CR1, AOPEP, GAS2, ATP2B4, NRIP1, CHAC1, ME1, DNASE1L3, VLDLR, TUBB, PLAC8, PTP4A3, KRT6A, PUF60, PSMA3, LYPD3,
TUBB4B, XRCC6, YME1L1, HACD1, PGD, MDH1, DNM1L, FXYD1, ADGRL2, YPEL5, FZD2, GGH, IDI1, PSIP1, GOT1, ID3, C9, TXN, SERPINA7, IGF1, PTN, S100A9, SCML1, UCHL1, SPRR1B,
FMO2, HMOX1, AKR1C2, CLCA4, RIPK4, CRNN, ACOX2, STEAP1, ATP1A2, PITX1, HSPB1, TOR1AIP1, RAB5IF, KDM5D, RFC5, SMAD1, UBE2A, ABCA8, CDK1, AHSA1, NCAM1, CENPE, KRT15, SPATS2, TGFBR2,
OPN3, SETBP1, EIF1AY, MELK, LY6E, BMP6, PRPF8, ANKRD11, AHNAK, PLP1, NR2F1, CLCA2, AURKB, FBXW7, SERPINB2, POLR2L, MAP1B, HSPB8, IARS2, DPYSL2, CES1, RXRA, HAS2, FLRT2, EPHX1,
DDX3Y, CXCL6, SLC25A46, CCL20, SPRR1A, GABRE, KCNG1, ABCB1, KYNU, ZFP36L1, NVL, RETREG1, SMAD7, POLR2I, AKR1B10, UBE2C, P3H2, CDCA4, SLC22A1, CDH19, TECR, DMD, RNH1, LTF, SPRR3,
AKR1C1, SC5D, TFPI, EPHA3, FEN1, NAV3, BST2, SERPINB3, NEFM, FNBP1, NEFH, HLA-C, TAC1, PNN, MYBL2, S100A7, NID1, PSMB8, ADGRG2, TMEM255A, KRT16, GPR87

Down-regulated or lower (241):
TM4SF1, ATP5PD, INHBB, RHOB, SERPINI1, MREG, SMC1A, RGS10, DEFA5, CHI3L1, KRT81, PHC1, STX3, TBX3, NT5E, MITF, MAGEA12, CD55, OSBPL10, MANSC1, RAB17, NFKBIE, RAB15, GCNT3, CHMP6,
ESRP1, NOTCH1, PTP4A1, TRAF3IP2, DOCK9, TMEM158, SPTBN1, LXN, LCK, ATP9A, CHST2, ENOPH1, LSM5, TOX3, CD3D, GPRC5A, DDAH1, TGFBI, PTPRN2, NFAT5, RGS2, GSDME, VCAN, IKZF1, SPINK1,
APOD, ZMYM2, SPP1, ZBTB18, MT1HL1, SOBP, SP2, GALNT7, PLVAP, TSC22D1, ITGAV, NNMT, KCNS3, OLIG2, TSPAN3, NTS, TIAM1, ECI2, SYNE2, GBP2, CHN2, TNFAIP6, LEF1, HEPH, MT1M,
TMEM204, SDC3, PHLPP1, CCNB1, MAGEA3, AEBP1, SH3BP4, IDO1, CREB3L2, TPD52, SLCO4A1, CDH1, MT1E, FABP7, KAT2B, POLR1D, RELB, MAP7, ZBTB20, ACP5, MMP11, GJA1, RAP1GAP, KIAA0040, CBX1,
SFXN3, GDF15, LAMA3, VDAC1, SPOCK1, PTBP2, SRC, QPCT, CARMIL1, FKBP1B, REG1A, CPA3, RETREG2, TOM1L1, NPAS2, MCUB, RTP4, MXRA5, BGN, PROM1, EPCAM, SEC14L1, COL10A1, SLC44A4, ABHD2,
AQP1, CDK5RAP3, MSANTD2, TCF12, NPTX2, ELOB, PUDP, TRIB2, TBC1D8, NANOG, ATP6V0E2, F5, GALNT3, LMO3, REG3A, KLF13, SNX10, APBB2, DNAJA3, ABLIM1, KRT18, HPCAL1, PSPC1, DSTN, DIO2,
ITGA3, CD9, SERINC5, EIF2S3, BIK, SOX9, PLA2G7, TBL1XR1, ZNF331, MT1F, COL5A2, GNAI1, AFF1, SAT1, CLDN3, RALB, ARHGEF3, NBR1, MFHAS1, SCARB2, MTF2, SORD, IRS2, AGRN, PCTP,
CHGB, ETV5, RSAD2, CAPG, SERPING1, C1QTNF3, NEDD9, MARCKSL1, E2F2, CAST, PAPSS1, MT1X, VAT1, TOB1, IFIT2, ZNF586, TXNIP, ANXA5, SERPINA1, WIF1, GPNMB, DNAJB2, MT1H, PICALM, DMBT1,
GPRC5B, PLPPR4, FRAT2, FNBP1L, SDC2, NLRP2, ASAP2, TGIF1, ITGB1BP1, TM4SF4, SOCS1, IRS1, MT1G, RIN2, SPRY2, MAPK13, FZD5, CTSB, ADAM9, S100A10, IFI6, PRKCQ, DNAJC6, RGCC, GALNT12,
BTG1, COMP, SPON2, MAGEA6, MTCL1, GSTO1, TRAPPC3, RNF128, RNASE1, CADM1, GRHL2, TOB2, MTUS1, CSGALNACT1, SGK1, KCNJ16
